Gene list: CPC006 AGS 6H-BRD-K05649647-20.0
Species: Homo sapiens
Database: Enrichr library LINCS L1000 Chem Pert
Set type: genes differentially expressed after treatment with a drug or compound
Resource: https://clue.io/

Up-regulated or higher (139):
AAK1, ABR, ACOX1, ADAM28, ADGRE5, ADH5, AK2, AKAP13, ALDH1L1, ALDH7A1, ALMS1, ANKRD12, ANP32A, AP2S1, APMAP, APOL3, APOL5, ARHGEF3, ASB4, ASMTL, ASPN, ASRGL1, ATG5, ATP11B, ATP6V0E1,
AVIL, BRD3OS, C10orf95, C11ORF48, C2CD5, C5, CA14, CAPN10, CCL25, CD8B, CDC14B, CDHR1, CEP76, CFHR4, CLN5, CNOT6, COQ8A, CPED1, CRIPT, CRTAP, CUL9, CXCL11, CZIB, DCAF11, DICER1,
DNAH9, DNAI2, DNTTIP2, DRD2, DSN1, DYNC2LI1, DYRK2, EAF2, EDEM1, EPN2, EPOR, EPS8, ERLIN1, EZH1, FAM234B, FAXDC2, FBXL12, FBXO9, FOXF1, FOXRED2, FRS3, FSD1, GATA3, GDI2, GRID2,
HAB1, HDGFL3, HEY1, HIGD1B, HIGD2A, HLA-C, HLF, IL16, INPP4A, IPO9, ITGA8, ITGB3BP, KNG1, KRIT1, L1CAM, LAMB1, LOX, LSM14A, MARS1, MBNL1, MVB12B, NCR1, NMT1, NPAS2, NPAT,
NPBWR2, NRIP3, NRP2, NUP210, ODAD2, OGFRL1, OTOF, P2RY2, PGM1, PIGH, PKP3, PMP22, PNLIPRP2, POLE2, PPP1R14B, PPP2R5D, PRKAG2, PTMA, RAB11FIP2, RARB, RPA2, SLC27A3, SOX11, SSBP2, ST6GALNAC2,
STX1A, SYT11, TAF4, TBC1D1, TCERG1, TCF3, TFEB, TMEM132A, TNFRSF11B, UBQLN2, UCP3, VWA7, XPNPEP1, ZNF821

Down-regulated or lower (47):
ABCD1 ACAA1 ACSL5 ADO AHNAK ALDH6A1 ALOX5 ATF7IP BZW1 CASP3 CCHCR1 CCPG1 CENPC COPB2 COX5A CREM DBF4B DCAF7 DNAL4 DPH5 DSP DST EGFR EHD2 ELK4
EML3 EXT2 FAM163A FKBP4 GALR3 GRIN1 HFE HLA-DPA1 HLF LDAH LINC01565 LPGAT1 MAP4K4 NTRK2 PCM1 PLPP1 PPP1R17 RAE1 WASF3 WIPF2 ZSCAN12 ZYX
